respiratory syncytial virus_human_bronchial epithelial BEAS-2B cells_GDS2606_microbe:134
Homo sapiens, Enrichr library Microbe Perturbations from GEO

Study: GDS2606
Set type: genes differentially expressed after infection
Resource: http://www.ncbi.nlm.nih.gov/geo/

Up-regulated or higher (275):
ABL1, ABTB2, ACKR3, ACSL3, ADIPOR2, ADM, AHR, AHSA1, AMIGO2, AMOTL2, ANKRD10, ANXA5, ANXA8, ATF3, AVPI1, B2M, BAG3, BAMBI, BASP1, BCL6, BEX1, BHLHE40, BIRC2, BTG1, CACYBP,
CAMLG, CCL2, CCN1, CCN2, CCNE1, CCNI, CCNL1, CDKN1A, CDKN2B, CEBPB, CEBPD, CHIC2, CHMP1B, CHORDC1, CITED2, CLK1, CLK4, CLU, CRY1, CRYAB, CSRP2, CXCL1, CXCL2, CXCL8, DDIT3,
DENND5A, DHCR24, DKK1, DLC1, DNAJA1, DNAJB1, DNAJB4, DNTTIP2, DTL, DUSP1, DUSP5, EEF1A1, EFNA1, EFNB2, EGR1, EIF4A2, EIF4A3, ENC1, EPHA2, ETS2, F2RL1, FAM117A, FDFT1, FHL2, FILIP1L,
FJX1, FKBP4, FOS, FOSB, FOSL1, FOXO3, FTH1, FTH1P5, GABARAPL1, GADD45A, GADD45B, GATA6, GEM, GJA1, GPRC5A, H1-10, H2AC19, HBEGF, HERPUD1, HES1, HEY1, HLA-A, HLA-C, HMOX1, HSP90AA1,
HSP90AB1, HSPA1A, HSPA1B, HSPA4L, HSPA5, HSPA6, HSPB1, HSPB8, HSPD1, HSPE1, HSPH1, ICAM1, ID1, ID2, ID3, IDH1, IDI1, IER2, IER3, IER5, IFITM2, IFITM3, IFRD1, IL11, IL6,
INHBA, INSIG1, IRF1, IRS2, ITGAV, IVNS1ABP, JAG1, JMJD1C, JMJD6, JOSD1, JUN, JUNB, JUND, KHDC4, KLF10, KLF2, KLF4, KLF5, KLF6, KRT17, LAPTM4A, LBH, LIF, LMCD1, MAFF,
MAP1LC3B, MCL1, MIR21, MKNK2, MOB4, MRC2, MRPL18, MSMO1, MT1E, MT1F, MT1H, MT1HL1, MT1X, MT2A, MYC, NEDD9, NEU1, NFE2L2, NFIL3, NFKB1, NFKBIA, NKRF, NOP53, NPC2, NR3C1,
NR4A1, NR4A2, NR4A3, NUAK1, NXF1, NXT1, ODC1, OLR1, OSER1, PDLIM1, PFKFB3, PGRMC2, PIM1, PLK2, PMAIP1, PMEPA1, PMP22, PNP, PNRC2, PPM1D, PPP1R15A, PRSS23, PSAP, PTP4A1, PTPRO,
PTTG1IP, PTX3, PXDC1, RAB20, RBM22, RBM7, RGPD8, RHOB, RIN2, RIPK4, RND3, RPL13A, RSRC2, RTN3, RYBP, SARAF, SAT1, SCD, SCHIP1, SDC4, SERPINE1, SERPINH1, SFN, SGK1, SH3BP4,
SIK1, SINHCAF, SLC20A1, SLC30A1, SLC38A2, SLC39A14, SLC5A3, SLC7A5, SMAD7, SNAI1, SNAI2, SNAPC1, SOX4, SOX9, STAT3, STC2, SUSD6, TACSTD2, TAF7, TBX3, TCEAL9, TENT5A, TES, TFPI2, TFRC,
TGIF1, TIPARP, TJP2, TMEM135, TNFAIP3, TRIB1, TSC22D1, TSPYL4, TTC19, TUBA1A, TUFT1, UAP1, UBB, UBC, UGCG, UPP1, WDR47, WEE1, YTHDF1, YTHDF3, ZC3H12A, ZFAND5, ZNF217, ZNF281, ZNF331

Down-regulated or lower (325):
SRSF2, UBE2C, TNFRSF12A, MXRA7, GARS1, CSE1L, EMC8, PSMG1, KPNB1, DYNLL1, PSMA3, UCHL3, RAD23B, SET, MICAL2, TUBB, SRSF6, RARS1, NME1-NME2, GNL3, AURKAIP1, CDK4, RPS7, YWHAQ, ABCE1,
STRA13, IARS1, ARPC2, SPCS1, ALCAM, UQCR10, PSMA5, IRAK1, GOT2, KPNA2, CDK2AP1, NXN, TPM1, BORA, CD63, S100A2, BZW1, AIMP2, NPM1, MRPS7, SNRPG, PUS7, PPA1, ATIC, TAGLN2,
PFDN1, C1QBP, KARS1, SHLD2, CENPA, ITGAE, RAI14, NDUFS6, KRT7, SEC61B, PAPSS2, ZNF207, KRCC1, ATP5F1A, DDAH1, ACTN1, LRRC8D, POP4, GLIPR1, AURKA, PARK7, TPM2, TUBB6, GLRX2, NUTF2,
ZWINT, CAPRIN1, NEDD8, ERH, RBX1, ANP32B, ARPC1A, CDKN3, UBE2V2, VBP1, SUMO3, FNDC3B, RBMX, EMG1, CTPS1, RPL35, RPL36AL, EIF5A, NDUFAB1, NOL11, AP3S1, CCNB1, NDUFB4, EIF6, MRPL15,
TUBB4B, CLIC1, SLIRP, MYL12B, UBE2S, TXNL4A, DDX5, SEPTIN2, CCT2, HMGB1, NME1, MAT2A, PRMT1, NDUFA13, DNAJC9, FNTA, SSB, SETP4, SNRPF, NDUFC1, ATP5F1C, PSMD6, SRSF7, EXT1, COX5A,
PPIF, SRSF3, TUBA1B, MCTS1, GNG5, TKT, SNRPD3, MELK, CISD1, TMED9, KIF5B, RPL4, HJURP, PSMC5, S100A6, ARPC5, TNS3, SRGN, PSME2, UQCRFS1, GDI2, VCAM1, ARPC5L, EIF4A1, ATP5PB,
JTB, RNF34, EEF1B2, CNOT7, RPN2, ZNF146, MEIS2, NDC80, ACTB, ATP5MC1, PTMA, RPS26, HSPA14, GLO1, HNRNPAB, PUM3, ESF1, CBFB, CORO1C, YWHAB, SNRPD1, BOLA2, VAMP3, RPL21, NPTN,
ATP5PD, ACTR2, NEK7, PLK1, GCSHP5, POLR2L, PWP1, PITPNB, ARPC1B, PRDX4, MRTO4, CIAO2B, PSMA6, ENO1, ACTR3, MORF4L2, NUP85, DENR, PSMA7, CAP1, NAE1, HSD17B12, TMA7, H2AZ1, MRPL42,
RPS23, DKC1, PRDX1, ASAP1, SLC16A3, MYL9, BSG, ATF4, ENY2, MRPL3, SYNCRIP, RHOBTB3, VCL, RPS9, PDHB, BUB1B, ATP5MJ, ZWILCH, GMFB, NDUFC2, TIMM8B, PSMA1, ATP5MC3, ZMIZ1, ASPM,
MPHOSPH6, TMSB4X, PTTG1, HMGN1, TUBA1C, RPL26L1, H4C3, ADSL, PAICS, TOMM6, RHOC, ATP5MG, STRAP, COTL1, EIF2S2, BCAP31, TPM4, JPT1, EBNA1BP2, PSMB3, RRAS2, DLD, MTCH2, GPX1, PSMC3,
RRM2, LDHB, RAN, TIMM13, BANF1, CFL1, RPL10, PSMD8, ATP5MF, PDCD10, GSTO1, DDX39A, U2AF1, NBPF20, CIRBP, CLIC4, TUBB3, MEST, SPDL1, EIF3G, TRIP13, PHB2, CKAP2, STARD7, TAGLN,
DYNLT1, AP2S1, LRRC59, NOP10, ACTG1, DHX15, DCTPP1, IL7R, POMP, ARHGAP29, SELENOW, NDUFV2, LMNB1, EMP3, TXNDC9, TAX1BP3, CDCA8, G6PD, POLR3K, GTF2A2, HNRNPR, CCT7, SNRPD2, NQO1, RAP1B,
PUF60, HARS1, NHP2, SUCLG1, HIGD1A, DAD1, SEH1L, FUS, DDX21, CPA4, PDLIM5, RAB5IF, PSMA4, XPO6, PFN1, NDUFB2, DNAJC15, PTMAP5, MRPL17, APEX1, CCT5, NAA15, CMC2, LSM7, TXNRD1
